Gene list: Rapamycin-60 mg/kg in CMC-Rat-Heart-3d
Species: Rattus norvegicus
Database: Enrichr library DrugMatrix
Set type: genes differentially expressed in rat or human cells and tissues after a compound
Resource: https://ntp.niehs.nih.gov/drugmatrix/

Up-regulated or higher (285):
Adamts1, Acaa2, Hddc3, Dnajc9, Ltbp4, Churc1, Mfge8, Tprg1l, Rps3a, Myl3, Uxt, Pgk1, Lamp1, Coprs, Pdia3, Dram2, Pdk4, Sars1, Lrg1, Anpep, Tnfsf12, Rpl12, Ubqln4, Ifrd1, Csrp3,
Med25, Mrps35, Uqcc2, Mrpl11, Acadvl, Coa5, Pfdn5, Gbe1, RGD1563521, Clybl, Enc1, Pde4dip, Akr1a1, Pccb, Hmgn1, Tbca, Col6a1, Ehd2, Mylk3, Asic3, Rnaset2, Psenen, Psme1, Kcna2, Srsf5,
Rbm39, Tnni3, Esam, Sik1, Atp5po, Gpihbp1, Immt, Lrrfip1, Ibsp, Trim63, Spink8, Ndufb8, Nnt, Dot1l, Mrps24, Napa, LOC690109, Rps20, Penk, Atf3, Slc4a1ap, Hrg, Med1, Habp4, Swi5,
Lmcd1, Cdk19, Raly, Egr1, Acss2, Sdf4, Ubxn6, Ctla2a, Cryab, S100a16, Son, Ndufb7, Srrm2, Rnf114, Per1, Dusp2, Retsat, Xirp1, Arl2bp, Psmd6, Armcx3, Rpl29, Pnpla2, Dhrs7c, Hspa4,
Zfp36, Ndufb5, Hdac5, Cycs, Psma6, Ndufaf8, Ppp2ca, Tsen34, Tcp11l2, Igfbp3, Ldhb, Fos, Acat1, Lamtor2, Pdlim1, Cpt1b, Psmd2, Jun, Rd3l, Pkig, Stx4, Rrp7a, Psmb7, Pdlim3, Nomo1,
Rock2, Rnf130, Pklr, Cxxc5, Wdr45, Acot13, Cebpd, Faap24, Sert1, Ccnd2, Ccni, St3gal6, Nek9, Tacr1, Vps25, Rps11, Ier2, Eif3g, Sf3b2, Fahd2a, Rrad, Use1, Eef1b2, Atp5mf, Fzd5,
Lama4, Tob2, Csde1, Mrpl30, Decr1, Perp, Amfr, Sertad1, G0s2, Nudt3, Zeb1, Hnrnpk, Ckm, Rgs2, Abhd8, Psmc5, Tceal8, Cops9, Tcf4, Klf4, Ptgr1, Rpl21, Adprhl1, Wbp2, Fblim1,
Tmod3, Rpl32, Vegfa, Ets2, Ndufs6, Cav1, Eef2, Acta2, Glod5, Babam2, Cdc50a, Ptp4a3, Psmc4, Eif3h, Arf5, Cxcl1, Pgap6, Ddx24, Tsc22d1, Brd2, Kiaa1191, Klf6, Folr1, Pde4b, Hspb6,
Klf9, Oxr1, Fam162a, Alpk3, Mrpl41, Atp5f1c, Rpsa, Stmp1, Sypl1, Chchd3, Fabp4, Mdh2, Cxcl11, Lage3, Efnb3, Ttc1, Usf2, Cox6a2, Camk2n1, Mrps16, Nexn, Tcea3, Dcph1, Nop53, Cops6,
Eif5, Abra, Rab11b, Rps8, Phlda1, Ybx1, Dusp3, Mrpl28, Man1c1, Entpd4, Pkp2, Bag3, Bag1, Ccn2, Gstp1, Cr1l, Ddx6, Psma4, Mmp2, Dnajc8, Mybpc3, Clu, Galnt2, Pacc1, Tnfrsf12a,
Rps6, Hsbp1, Dapk1, Ugp2, Cdv3l1, Guk1, Btg2, Tpt1, Cidea, Ddc, Serping1, RGD1561181, Mrpl42, Cox7b, Fundc1, Qki, Ppp1r3c, Actn2, Etfb, Mgat3, Acadl, Lhfpl6, Nme2, Depp1, Txnip,
Dio1, Inhbe, Secisbp2l, Pecr, Lmod2, Atp6v0b, Smad5, Clic2, Idh3g, Emc2

Down-regulated or lower (315):
Abcb6, Acadm, Acox1, Acsl1, Acta1, Acy1, Afg3l2, Akt2, Alas1, Alas2, Aldh3a2, Ankrd10, Anp32e, Anxa5, Araf, Arhgef7, Arid2, Arl6ip5, Atad1, Atp1b1, Atp2b1, Atp5f1a, Atp5f1d, Atp5mc2, Atp5mc3,
Atp5pb, Atp6v1c1, Bckdhb, Bnip2, Bola3, Bpnt1, Bri3, Bsg, Btbd1, Bzw1, Bzw2, C1qc, Ca3, Calm2, Calm3, Camk1, Canx, Casq2, Cavin1, Cavin3, Ccdc141, Ccdc47, Ccng1, Cd1d1, Cd36,
Cdc5l, Cert1, Cggbp1, Ciapin1, Cisd1, Cisd3, Clic4, Cltc, Cog2, Col4a5, Cox14, Cox5a, Cox8b, Cs, Cstb, Ctbp1, Cyb5b, Dab2ip, Dcn, Dcxr, Dennd5a, Dlat, Dlc1, Dnpep, Doc2g,
Dpp7, Dsp, Dstn, Dus1l, Dync1li2, Dynll1, Ece1, Ednra, Egln3, Eif2s1, Eln, Emc10, Fat1, Fbxw5, Fhl1, Fitm1, Fkbp1a, Flna, Fth1, G3bp2, Gask1b, Gja1, Gnb1, Golga4, Gpx3,
Grn, Hacd1, Hadh, Hcfc1r1, Herpud1, Hhatl, Hk1, Hmga2, Hmgn3, Hnrnpa1, Hnrnpm, Hprt1, Hspa5, Hspa8, Hspb7, Hspe1, Idh3a, Igfbp5, Ipo13, Iqsec2, Isca1, Itgb1, Itgb1bp2, Itm2c, Ivd,
Ivns1abp, Jup, Kansl2, Kat2b, Kcnk3, Kcnt1, Kdelr2, Kgd4, Pnp, Kmt2b, Lamtor1, Ldb3, Ldha, Ldhal1, LOC100125365, LOC120101643, LOC120102456, Lsm5, Macrod1, Man2c1, Manf, Map3k12, Mavs, Mccc1, Mcee,
Mcrip2, Me1, Memo1, Mfn2, Mgp, Mims1, Mlip, Morc3, Mpc1, Mrfap1, Mrpl16, Mrpl18, Mrps12, Mrps25, Mrps5, Mtch2, Mtx2, Myadm, Myh9, Ndel1, Ndrg4, Ndufa5, Ndufb10, Ndufb11, Ndufs7,
Ndufv2, Nedd4, Nit2, Nlgn2, Npm1, Nptn, Nptxr, Nrep, Obscn, P4hb, Pabir1, Pacsin2, Pcbp1, Pcca, Pcolce, Pcsk6, Pdk1, Pdk2, Pdp1, Pgam1, Pgm2, Phb2, Pitpnb, Pitrm1, Pla2g5,
Plekhf1, Pln, Pmm2, Pmpca, Pnrc2, Polr2f, Popdc1, Popdc2, Postn, Ppa1, Ppfibp1, Ppif, Ppm1b, Ppp1cb, Ppp1cc, Ppp1r18, Ppp2cb, Prdx1, Prp2, Prph, Psma1, Psmb3, Ptpn11, Rab11a, Rack1,
Rb1, Rbpms, Rcan2, Rere, RGD1565889, Rhoa, Rhot1, Rnf10, Rpl10, Rpl23, Rpl39, Rpl6, Rps15, Rraga, RT1-DMb, Rxrg, S100a4, Samm50, Schip1, Scn7a, Sdcbp, Sdhb, Selenof, Selenop, Septin2,
Serf2, Sh3bgr, Shb, Slain2, Slc16a1, Slc25a20, Slc25a3, Slc25a4, Slc2a4, Sln, Sltm, Smim7, Smpd1, Snrnp27, Snx3, Sorbs1, Sox18, Sparc, Sparcl1, Sptlc1, Src, Ssr2, Sub1, Sulf2, Tagln2,
Tcp1, Tfam, Tfg, Tfrc, Timm10, Timm17a, Timm44, Timm8a1, Tjp1, Tmcc2, Tmed2, Tmem147, Tmem14c, Tmem223, Tmem256, Tmem38a, Tmem41a, Tmem50a, Tmem82, Tmpo, Tns1, Tpm2, Trim72, Tspan12, Tspan3,
Ttn, Txn1, Ube2b, Ubl3, Ubqln1, Ucp2, Uqcrc2, Uqcrh, Uso1, Vdac3, Vps29, Wdr13, Wsb2, Ywhah, Zbtb7a
